Gene list: Hydrogen Peroxide 784 mouse GSE3078 sample 3597
Species: Mus musculus
Database: Enrichr library Drug Perturbations from GEO
Study: GSE3078
Set type: genes differentially expressed after treatment with a drug or compound
Resource: http://www.ncbi.nlm.nih.gov/geo/

Up-regulated or higher (204):
Arf1, Gm8225, Cryab, Fst, Ahcy, Serpine1, Rpl35a, Mylpf, Aurkaip1, Nhp2, Vcp, Pomp, Myl2, Ppp1r14b, Anxa1, Uqcrb, Elavl1, Rpl10, Actb, Jagn1, Top1, Erh, Emg1, Rps17, Cdkn1a,
Gm6788, Cd44, Utp4, Fam162a, S100a11, Eif3b, Ppia, Cox6a1, Tm4sf1, LOC100503055, Eif3g, Rtn4, Rpl21, Nme2, Rpsa, Psmc5, Rpa1, Tsc22d1, Ssna1, Pabpc1, Rps14, Rpl36a, Ranbp1, Actg2, Calm2,
Tnnc2, Eef1g, Casq2, Rps6-ps4, Uba1, Atp5mc1, Uqcc2, Lmod2, Copa, Uqcrfs1, Cct5, Gm16374, Chchd1, Ap2b1, Mdh2, Cstf3, Chchd2l2, LOC100504949, Psmd14, Popdc3, Nme1, Rpl7a, Rpl6, Timm29, Rpl35,
Rars1, Mmd, Pcna, Eif5a, Snrnp27, Ndufb8, Rps3, Tnnc1, Arhgdia, Psmb7, Eno1, Anxa3, Dnajc8, Rps28, Basp1, Cox6c, Tnfrsf12a, Uba52, Uqcr11, Rplp2, Atp5f1d, Fau, Timp1, Selenof, Rrm1,
Rrm2, Gm5805, Hax1, Acot9, Mybph, Eif2s3x, Timm8a1, H2az1, Tnnt3, Ube2v1, Csrp3, Gsto1, Pebp1, Cbfb, Tubb6, Capza2, Prep, Kpna2, Rpl4, H2ac23, Cox7a2, Ptma, Tmsb4x, Lgals1, Cdk1,
LOC100044627, Anxa5, P4hb, Tk1, Ppp1ca, Dnajc9, Eif4a1, Tpi1, Eif4g1, Dnaja1, Rps2, Tagln, Hmga2, Mad2l1, Rpl34, Esd, Rplp0, Eef2, Gpbp1, Csrp1, Gm10709, Cct3, Rpl26, Mrpl20, Tpm4,
Xirp1, Rps5, Rpl27a, Itgb1bp2, Rps15, Ski, Arpc5, Hspb1, Tcp1, Rpl15, Fhl1, Hnrnpf, Ckm, Arpc3, RAB1, Actg1, Atp5f1a, Rack1, Hmga1b, Amd1, C1qbp, Prdx6, Rpl28, Tuba1b, Tnnt2,
Fkbp8, Rps18-ps6, Dusp1, Rps23, Cox6b1, Chchd2, Rpl41, Ankrd1, Rpl37a, Psmb6, Ccn2, Gm10335, Pfn1, Tnni1, Asb5, Ptges3, Crip2, Mb, Uqcrh, Uqcrc1, Ldha, Ilk, Fth1, Gapdh, Mif,
Cav3, Gm2223, Tceal9, Ybx1

Down-regulated or lower (396):
Aamp, Abhd4, Abracl, Acads, Acat3, Actr3, Adam9, Adcy7, Aebp1, AI837181, Anp32b, Anxa11, Anxa6, Aqp5, Arf4, Arf5, Arhgdib, Arl1, Arl2, Armcx2, Arpc1b, Atf4, Atf5, Atp13a3, Atp2a1,
Atp5mf, Atp5pf, Atp6ap1, Atp6ap2, Atp6v0d1, Atxn10, AY036118, B2m, Bccip, Bglap2, Bgn, Bhlhe40, Bmp4, Btf3, Btg1, C1qtnf3, C78339, Calm1, Camk2g, Capn2, Casq1, Cast, Cav1, Cbx6, Ccdc80,
Ccn1, Ccn4, Ccnd3, Ccni, Ccnt1, Cd164, Cd200, Cd99, Cdh11, Cdh15, Cdh2, Cept1, Cers2, Cfl2, Chac1, Chic2, Ckb, Clint1, Cltc, Cnn3, Col1a2, Col3a1, Col4a2, Col5a1, Col5a2,
Col6a1, Cox5a, Cox7a2l, Cpne3, Crip1, Crlf1, Csrp2, Ctdsp2, Ctsd, Ctsl, Dag1, Dctn6, Ddit4, Ddx17, Ddx5, Dnpep, Dusp6, Dync1li1, Dynlrb1, E430024C06RIK, Ecm1, Ect2, Edem3, Edf1, Eef1b2,
Efhd2, Egr1, Egr2, Eif1, Eif4a2, Eif4g2, Ell2, Elob, Emd, Errfi1, Esyt1, Ext1, Fads1, Fbln5, Fbn1, Fcgrt, Fen1, Fgfr1, Fh1, Fis1, Fkbp3, Fkbp9, Flna, Fn1, Fstl1,
Ftl1, Gadd45a, Gdi1, Glo1, Gm11702, Gm11847, Gm12508, GM19558, Gm19579, Gm2606, Gm3150, Gm5526, Gm6402, Gm8203, Gnai2, Gnb2, Gnpat, Gns, Got2, Gpc1, Gpr108, Gps1, Grina, Grn, Gsk3a,
Gsn, H19, H1f2, H2bc4, H3f3a, H3f5, Hes1, Hmgn1, Hmgn2-ps1, Hnrnpa2b1, Hnrnpa3, Hnrnpd, Hnrnph2, Hnrnpk, Hp1bp3, Hpcal1, Hrc, Hsp90b1, Hspa5, Hspa8, Hspg2, Idh1, Ier2, Ier3, Ifitm2,
Ifitm3, Ifngr1, Igfbp2, Igfbp4, Igfbp5, Impdh1, Inhbb, Inpp5j, Inppl1, Islr, Itga7, Itgb5, Itm2b, Itm2c, Jdp2, Junb, Jund, Jup, Kbtbd2, Kif5b, Klhl26, Lamp2, Lamtor5, Larp1, Lasp1,
Leprot, Lmo7, LOC100503721, Lrp1, Lrp10, Lrrc58, Lrrn1, Ltbp3, Ly6a, Ly6c1, Lypla2, Map1lc3a, Map7d1, Marcks, Marveld1, Mdh1, Mff, Mfge8, Mgat4b, Mgp, Mmp14, Mmp2, Morf4l1, Morf4l1-ps1, Morf4l2,
Mpv17, Msln, Mxra8, Myh4, Myh9, Myl1, Myl12a, Mylip, Myod1, Myog, Ndfip1, Ndfip2, Ndrg4, Ndufa2, Ndufa6, Ndufc2, Ndufs2, Ndufs6, Nedd8, Nelfb, Nfe2l1, Nop9, Notch3, Npc2, Nptn,
Nup93, Oaz1, Olfml2b, P3h4, Pacsin2, Palld, Pcbp1, Pcolce, Pdgfc, Pdlim2, Pdlim4, Pgam1, Pgk1, Phf10, Phlda1, Phlda3, Phldb2, Pisd-ps3, Plat, Plin3, Plod3, Pls3, Pltp, Pmaip1, Pnrc2,
Poldip3, Polr2m, Porcn, Postn, Ppic, Ppp1cb, Ppp2ca, Prdx1, Prelid1, Prss23, Psma4, Ptgis, Ptgs1, Ptms, Pygm, Rab11b, Rab1b, Rab5a, Rab6a, Rad21, Ran, Rb1, Rbm17, Rbm3, Rcn2,
Rhbdf1, Rhoa, Rhob, Rhoq, Rnase4, Rnd3, Rnf145, Romo1, Rpl22, Rpl31-ps12, Rpl37rt, Rps12, Rps13, Rps15a, Rps24, Rps6-ps2, Ryr1, S100a10, S100a6, Scamp1, Scd1, Scpep1, Sdc2, Sdhc, Sec61g,
Septin7, Serinc3, Serpinb6a, Setd3, Spp1, Sgta, Sh3bgrl, Slc38a2, Slc39a7, Slc48a1, Smim14, Snai2, Snrpe, Snx17, Sparc, Spry1, Sqstm1, Srebf1, Srp54a, Srsf9, Ssr3, Stk17b, Sucla2, Suclg1, Sun2,
Svil, Tbcd, Tcl1b3, Tdg, Thbs1, Thbs2, Tle5, Tm9sf2, Tmbim1, Tmed9, Tmem123, Tnni2, Tob1, Tpm2, Tra2a, Ttc33, Ttn, Tuba1a, Tuba3a, Tubb2a-ps2, Tubb2b, Ubb-ps, Ubc, Ube2d1, Ube2n,
Ubr5, Ugcg, Ugdh, Unc5b, Usp5, Vapa, Vasp, Vim, Vps35, Vta1, Wasf2, Wbp2, Wfs1, Wls, Wsb1, Xist, Ywhae, Zdhhc8, Zfp36l1, Zglp1, Zyx
